Organism: Homo sapiens
Source: Harmonizome dataset LINCS L1000 CMAP Signatures of Differentially Expressed Genes for Small Molecules
Set type: small molecule perturbation
Association: gene-small molecule associations by differential expression of gene following small molecule perturbation
Measurement: gene expression by L1000 assay

Increased expression (142):
1060P11.3 ABHD4 ALDH2 APLP2 ARHGEF2 ASNS ASS1 ATF3 ATF4 ATP2B1 ATP9A BAG3 BGN BLVRB CA2 CANX CD163 CD55 CDKN1A CEBPB CEBPG CEMIP CHAC1 CHI3L1 CHIC2
CHORDC1 COL1A1 COL8A2 CPM CSGALNACT2 CTH CXCL8 DAB2 DCN DDIT3 DDIT4 DLK1 DNAJB1 DNAJB2 DNAJB4 DNAJB9 DNAJC12 DUSP1 EGFL6 EIF1 EPRS1 FADS1 FHL2 FOLR1 GABARAPL1
GABPB1 GADD45A GARS1 GCLM GDF15 GLRX HBB HERPUD1 HLA-DQA1 HLA-E HMOX1 HPSE HSP90B1 HSPA13 HSPA1A HSPA5 HSPA6 HSPH1 HTATIP2 HYOU1 IFRD1 INHBE JUN KCNK1 KDELR3
KLF4 LARP6 LCP1 MAN1A1 MAP1LC3B MAP7 MARS1 ME1 MICAL2 MIR22HG MLLT11 MMP1 MTSS1 MUC5B NEAT1 NEFL NIBAN1 NPC1 OAT ODC1 OSER1 PDGFRA PDZD8 PHGDH PIR
PMAIP1 PPP1R15A PRG2 PSAP PSAT1 PTP4A1 PYCR1 RGCC RGS2 RIOK3 RNF114 RNMT S100P SAT1 SDF2L1 SEC63 SERP1 SERPINA1 SERPINH1 SHMT2 SLC1A4 SLC2A3 SLC33A1 SLC38A1 SLC3A2
SLC7A11 SLC7A7 SOD2 SQSTM1 SRGN STC2 SULT1A1 TES TRIB3 TUFT1 TXNL4B TXNRD1 UCHL1 UFD1 UGDH WARS1 XBP1

Decreased expression (85):
ACP6, ALB, ALDH1A3, ANPEP, AREG, B3GNT1, BIRC5, BST2, CALD1, CAV1, CCNA2, CCND1, CCNF, CDC20, CDC25B, CEMIP2, CENPA, DLGAP5, DUSP4, EDNRB, EHBP1, ELK3, EPHA3, ERBB3, FABP4,
FAM216A, GOLGA8A, GOLGA8B, GRWD1, HPGD, IER3, IFI16, IFI44, IGFBP3, IGFBP4, IGSF3, IL1RN, IMPDH2, IRS1, JADE2, KANK2, KIF20A, LAMA4, LAMC1, LEPR, MAGEA3, MAGEA6, MOK, MSL1, NFIB,
NRN1, NUSAP1, OLFM1, PLAAT3, PLK1, PLN, PON2, PPARG, PRSS23, PSCA, PSPH, PSRC1, RARRES1, RGS5, RNF128, ROBO1, RPS6KA1, SDC2, SFRP1, SMAD3, SOX11, SPRR1A, SPRR1B, STARD13, TGFBR2,
TGM2, TIPARP, TKTL1, TM4SF1, TNC, TNFRSF21, TOP2A, TPM1, TPM2, TSEN2

Gene set: BRD-K60070073_-666_A375_6.0_h_10.0_um
